Epigenomes Bacillus Calmette-Guérin Vaccine GSE104149 1
Homo sapiens, Enrichr library RNAseq Automatic GEO Signatures Human

Study: GSE104149
Set type: genes differentially expressed between conditions of a GEO RNA-seq study

Up-regulated or higher (250):
ABRA, AC010886.2, AC084290.2, AC113404.1, ADAM32, AIDA, AKAP11, ALK, AMMECR1, ANGPTL3, ANKRD17, ANKUB1, ANOS1, AP004290.1, APC, ARG1, ARHGEF26, ASXL2, ATE1, ATF7IP, ATRX, B3GAT1, B4GALNT2, BLNK, BMPR2,
BPTF, BRCA2, BSND, BTF3P12, C1QTNF7, C2CD5, CAP2P1, CAPS2, CASP8AP2, CAST, CC2D2A, CCDC152, CENPCP1, CEP164P1, CFAP69, CHM, CLEC1B, CLOCK, COG5, CPNE8, CRIM1, CSRP2, CTTNBP2NL, CUL3, CYP46A1,
DCAF10, DCAF13P3, DCAF4L1, DDHD1, DDX10P1, DDX11L9, DMXL1, DYNAP, DZIP3, EFCAB14, EML5, ERCC6L2, FAM241A, FAM91A3P, FAT2, FP325331.1, G2E3, GALNT7, GEN1, GNLY, GOLGA2P11, GOLGA8A, GPR18, GPRASP1, GRAMD4P3,
GREB1L, GRIK1, GTF2H2C_2, GXYLT1, HACD2, HECTD2, HINT3, HIVEP2, HMGB3P9, IGFL4, IL17RB, INTU, ITK, JRKL, KANSL1L, KATNAL2, KCNAB1, KCNJ13, KIAA1328, KIAA1614, KLHL33, KPNA1, LAMB1, LCORL, LDHAL6CP,
LMBRD2, LNX1, LOXL2, LPCAT2, LRRC8B, LRRTM2, MAML2, MARCHF1, MARF1, MBD5, MBNL3, MCF2, MEF2A, METTL5, MINDY2, MKLN1, MON2, MS4A14, MS4A4E, MSTO2P, MT-ND5, MTMR2, MYO9A, NAV3, NEDD4,
NFAT5, NHLRC2, NHSL1, NHSL2, NIPBL, NME9, NT5C2, NT5E, NUTM2D, OLFML1, PARP15, PCYOX1, PDIA3P1, PDLIM5, PDZK1, PFN2, PIGB, POLK, POU5F2, PRICKLE1, PRLR, PRPF40B, PRR14L, PURA, QSER1,
RAD17P2, RAD50, RASA1, RBAK, RBM12B, RC3H1, REDIC1, REL, RESF1, REV3L, RGPD6, RICTOR, RNF175, RNF217, ROCK2, RORA, RP1-179N16.3, RP11-111F5.5, RP11-1305N21.3, RP11-321N4.5, RP11-362F19.2, RP11-456P18.2, RP11-484L7.1, RP11-561B11.2, RP11-65E22.2,
RP11-9J18.1, RP13-93L13.2, RP4-814D15.1, RP4-814D15.2, RP5-966M1.7, RPA4, RPL21P123, RPS3AP43, SAV1, SCAF11, SCD5, SCRG1, SDR42E1, SEC24A, SFTPB, SGSM1, SHOC1, SLAIN2, SLC22A15, SLC5A5, SLC5A9, SLC9A4, SMIM11B, SOS1, SPDYE10,
SPTB, ST7, STX7, SULT1B1, SYNRG, TAF3, TAOK1, TAS2R14, TAS2R30, TAS2R64P, TASOR, TBC1D3B, TET2, TFPI, THEM4, TMEM14EP, TMEM260, TNC, TNKS2, TNRC6C, TNS4, TPGS2, TRIM33, TTN, TUBD1,
UBQLN2, UBR3, UBXN2B, USF3, VKORC1L1, VPS50, WDPCP, ZC3H13, ZEB2, ZMAT1, ZNF100, ZNF107, ZNF117, ZNF280C, ZNF43, ZNF441, ZNF518A, ZNF599, ZNF611, ZNF638, ZNF678, ZNF718, ZNF782, ZNF91, ZSCAN30

Down-regulated or lower (250):
CLPB, TP63, NELFA, FAM110B, TAF1L, UBL4A, H2AC6, NDUFB11, NOC2L, COQ8A, MCM5, TPPP3, ATP6V0D1, TCF25, CRIPTO, EIF3K, DNAJB2, PRSS21, SLC5A6, ACADVL, PMPCA, FCGRT, WDR83OS, AXIN1, CELP,
PRMT1, YIF1A, SART1, CTD-2192J16.22, EHD3, TMEM191A, SHMT2, PC, KLHDC3, ZNF629, CA13, INTS5, TIMM10, DHRS11, LETM1, CH17-264B6.4, NDUFV1, FASTK, SMOX, RP11-379K17.5, MTCH1, PARVB, AC026348.1, EIF4BP6, SLC7A9,
PFKL, NUDT17, TIMM13, VCP, GOLGA8K, TEN1, H2BC9, PPAN-P2RY11, STK16, SMG5, PRPF31, WDR83, IPO4, KAT8, RND2, PPT2, RPS6KA4, ALS2CL, MED29, UXT, GGT6, CCDC106, MTFR1L, OSBPL6, SVBP,
PGBD1, TNFRSF12A, CPNE5, WNK4, ARPC4, HTR7, DRG2, FEN1, CAPS, HES1, CTD-3214H19.4, VOPP1, SLC41A1, EEF1G, CNOT12, EHD1, RPL4P4, BEST1, WASHC2EP, RACK1, ZNF48, BEND7, WDR13, ZNF668, SSR2,
DDX11, OLR1, IFRD2, QRICH2, PPP2R5D, CCS, AKAP8L, SULT1A1, EIF3G, LAS1L, IMPDH2, SFTPD, TMEM205, RP11-468E2.1, EOLA1, DDX49, HLA-G, TBC1D16, TUBGCP6, RP11-235E17.2, ZMYND10, ASPM, CIRBP, RP11-195F19.5, POLR2I,
BRF2, SUMF2, APH1A, PMFBP1, ERGIC3, ZNF738, PA2G4, RPS4X, APOM, RPS3AP5, TEF, NR4A1, AP3B2, ZNF821, GPX8, MCM7, ARHGEF39, CCL3L3, RPL7AP10, HPGD, PTGDR2, NET1, FOSB, TRIB3, DNPH1,
AF011889.5, HYAL1, CTDSPL, TKFC, PLAUR, AC011330.5, NPM3, UHRF1, ZGPAT, MID1IP1, CHRNE, BUD23, UBQLN4, CNTROB, POLR3H, RASL10B, EXO1, SEMA4C, NUTM2B, MARS1, ATP6V1C2, RPL29P25, VARS2, CBX8, SEMA6B,
RP11-493E3.1, GPS2, PUF60, NCAPH2, ITGB1BP2, COX19, SGK1, TRAIP, RRP9, SDF4, PKM, DRC10, AMZ2, RNF220, EIF3I, GRIK2, CTD-2192J16.15, DNM1P46, TOMM40, MAN2B1, B3GNT7, PTRHD1, RBM4, SDR42E2, ABCF1,
ADGRA3, C17orf107, TGIF1, MYH7B, PRKCZ, QTGAL, VEGFA, MTFP1, DAND5, BANP, ITGA2B, NFATC2IP, HNRNPA1P40, MRPL11, SRP72P2, ZNF71, MYL6B, NUBP2, NEU4, VPS52, STX16-NPEPL1, RRP12, ITGA3, H2BC6, PPOX,
RBKS, MZT2A, DLK2, SPOUT1, WASHC1, LMNA, AURKA, AKAP17A, RCC1L, C19orf53, MRPS16, NOL6, LEKR1, ZXDB, RPL18, NAB2, TRIM61, CDK9, RPL7A, GFI1B, LYRM4, CATIP, MFSD2A, MTMR14, MRPS26
